# CRCGN014_HEPG2_24H:E14

Organism: Homo sapiens
Source: Harmonizome dataset Carcinogenome Chemical Perturbation Carcinogenicity Signatures
Set type: small molecule perturbation
Association: gene-small molecule perturbation associations by differential expression of gene following small molecule perturbation
Measurement: gene expression by L1000 assay

n-nitrosodiethylamine 40.2 um perturbation at 24 h in HEPG2 (Carcinogenome)

Increased expression (22):
MLLT11 ST3GAL5 UBQLN2 NOTCH1 SFTPB ABCC5 PMM2 GSTZ1 BPHL HDGFL3 CYCS ABHD4 MEF2C KIF20A PLSCR3 EPN2 MCM3 KCNK1 PEX11A ADH5 TIAM1 RRS1

Decreased expression (12):
- LDHD (lactate dehydrogenase D)
- ZNF586 (zinc finger protein 586)
- IARS2 (isoleucyl-tRNA synthetase 2, mitochondrial)
- ZMIZ1 (zinc finger MIZ-type containing 1)
- OXA1L (OXA1L mitochondrial inner membrane insertase)
- ST6GALNAC2 (ST6 N-acetylgalactosaminide alpha-2,6-sialyltransferase 2)
- CDC20 (cell division cycle 20)
- NT5DC2 (5'-nucleotidase domain containing 2)
- HMGCS1 (3-hydroxy-3-methylglutaryl-CoA synthase 1)
- PLEKHJ1 (pleckstrin homology domain containing J1)
- ATP6V1D (ATPase H+ transporting V1 subunit D)
- SQSTM1 (sequestosome 1)
